Set: CPC002 HA1E 6H-n-desmethylclozapine-10.0
Species: Homo sapiens
Database: Enrichr library LINCS L1000 Chem Pert
Set type: genes differentially expressed after treatment with a drug or compound
Resource: https://clue.io/

Up-regulated or higher (75):
ABI2, ACBD3, ADRA1A, ALMS1, ALOX5AP, ASPH, BCL10, CAPZA2, CCDC30, COPS7B, CRY2, DMAC2, DTX2, EHD2, EID1, EVI5, GINS3, HMGA2, HNRNPH2, IDUA, IFNW1, IFT122, IGF2R, IGFALS, IGHM,
IL16, IQSEC3, ITGA8, ITGB1BP1, ITSN1, JMJD7, KAT8, KCND3, KCNQ1, KIF22, KRT5, LOC145678, MARS1, MLEC, MRM2, NFKBIB, NOTCH1, NPEPL1, NR4A3, NRF1, OGT, PCNA, PDE4DIP, PHC1, PHKA1,
PKLR, PLEKHH3, PPP1R14B, PRNP, PRPF18, PSG3, REEP4, RGS5, RPA1, RREB1, SEC63, SIGLEC8, SMYD3, SOX11, SPICE1, TANK, TAPBPL, TBC1D1, TCTN1, TEAD3, TM2D3, TRAM2, WNT7A, WSB2, ZNF148

Down-regulated or lower (51):
- ACKR4 (atypical chemokine receptor 4)
- ADCY2 (adenylate cyclase 2)
- ADGRB1 (adhesion G protein-coupled receptor B1)
- APBA1 (amyloid beta precursor protein binding family A member 1)
- ARHGAP25 (Rho GTPase activating protein 25)
- ARL2BP (ARF like GTPase 2 binding protein)
- ASAP3 (ArfGAP with SH3 domain, ankyrin repeat and PH domain 3)
- ASMT (acetylserotonin O-methyltransferase)
- ATG3 (autophagy related 3)
- ATXN7L1 (ataxin 7 like 1)
- BABAM2 (BRISC and BRCA1 A complex member 2)
- BAHD1 (bromo adjacent homology domain containing 1)
- BCAP29 (B cell receptor associated protein 29)
- BCL7A (BAF chromatin remodeling complex subunit BCL7A)
- C2 (complement C2)
- CA14 (carbonic anhydrase 14)
- CACNB1 (calcium voltage-gated channel auxiliary subunit beta 1)
- CEP85 (centrosomal protein 85)
- CIAO1 (cytosolic iron-sulfur assembly component 1)
- CLDN7 (claudin 7)
- CLN8 (CLN8 transmembrane ER and ERGIC protein)
- COL4A1 (collagen type IV alpha 1 chain)
- COMT (catechol-O-methyltransferase)
- CPN2 (carboxypeptidase N subunit 2)
- CPS1 (carbamoyl-phosphate synthase 1)
- CPS1-IT1 (CPS1 intronic transcript 1)
- CREB1 (cAMP responsive element binding protein 1)
- CREM (cAMP responsive element modulator)
- CSGALNACT2 (chondroitin sulfate N-acetylgalactosaminyltransferase 2)
- DEPDC5 (DEP domain containing 5, GATOR1 subcomplex subunit)
- DOCK5 (dedicator of cytokinesis 5)
- DPY19L4 (dpy-19 like 4)
- DRAM1 (DNA damage regulated autophagy modulator 1)
- EHD1 (EH domain containing 1)
- EHD3 (EH domain containing 3)
- EIF1AX (eukaryotic translation initiation factor 1A X-linked)
- EIF2S2 (eukaryotic translation initiation factor 2 subunit beta)
- GAPDH (glyceraldehyde-3-phosphate dehydrogenase)
- GCAT (glycine C-acetyltransferase)
- HLA-DMA (major histocompatibility complex, class II, DM alpha)
- IKBKB (inhibitor of nuclear factor kappa B kinase subunit beta)
- IKBKE (inhibitor of nuclear factor kappa B kinase subunit epsilon)
- LAMP5 (lysosome associated membrane protein 5)
- PPP4C (protein phosphatase 4 catalytic subunit)
- PRKAR1A (protein kinase cAMP-dependent type I regulatory subunit alpha)
- PRKAR1B (protein kinase cAMP-dependent type I regulatory subunit beta)
- PYGO1 (pygopus family PHD finger 1)
- RC3H2 (ring finger and CCCH-type domains 2)
- REX1BD (required for excision 1-B domain containing)
- SFN (stratifin)
- TPD52L2 (TPD52 like 2)
